Gene list: CPC018 MCF7 24H-geldanamycin-10.0
Species: Homo sapiens
Database: Enrichr library LINCS L1000 Chem Pert
Set type: genes differentially expressed after treatment with a drug or compound
Resource: https://clue.io/

Up-regulated or higher (170):
ABCC6 ABCE1 ABR ADCY9 ADCYAP1 AFF1 AGPAT3 AGPAT5 AKAP8L AKAP9 AKIRIN2-AS1 AKR1C2 AKR7A2 AKT1 ALDH3B1 ALPG AMOT ANXA2P1 ANXA2P2 AOX1 AP2S1 ARF4 ARID1A ARID4B ATP2C1
AURKA BARX1 BIRC2 CACNA1D CAMK2B CAPN1 CAPN10 CCKBR CCNA2 CD36 CD40 CDKN2D CEP68 CFAP410 CFH CLCN7 CLIP1 CLU CNDP2 COPS8 CRK CRLF1 CSF3R CST8 CUL5
CYLD CYP1A2 CYP2A7P1 DCLK1 DENR DEPTOR DICER1 DKFZP434A062 DLGAP1 DNAJC6 DNMT1 DNMT3L DPM2 DTL DYNC1LI2 EHD2 ELK1 ELL ENSA ENTREP3 EPM2A EPOR ERG28 ETV2 FBXO24
FCGR2C FGA FOSL2 GLRX GOLGA2 GPER1 GPRASP3 GREM1 GREM2 GRIK1 GRK6 GTF2H3 GYS1 HECA HIGD1B HSPH1 HUS1 IDUA IGF1R IGFBP1 IGHM INTS9 IQGAP1 ITGA2B KAT7
KHDRBS3 KRIT1 LHCGR LIG3 LRFN4 LYST MAGEB2 MBNL1 MELK MIA2 MSX1 MTHFD2 NCR1 NOL3 NPAS2 NPY NQO2 NRG1 NRSN2 PHKA1 PKP3 PLCB3 PLXNA1 PLXNB1 PODXL
POLR2I PPP2R3B PPP2R5D PRY PTGES RAB21 RABL6 RASGRF1 RFPL2 RFX1 RIMS2 RPL18 SERPINB13 SFRP1 SHC1 SIKE1 SLC22A1 SLC30A10 SLC38A6 SLC3A2 SOD2 SOX11 SPACA9 SPINK2 SPPL2B
SRPK3 SSTR3 STIMATE SUGCT SYNRG TAX1BP1 TBC1D9B TM4SF1 TP53BP1 TXNRD1 VAMP1 VCAM1 VWA7 XK ZNF492 ZNF821 ZWILCH ZWINT ZXDB ZXDC

Down-regulated or lower (160):
ABCA5, ABCC3, ABHD2, ABHD4, ACOT7, ACOX1, ADAM22, ADGRB1, ADGRE3, ADRB3, AHNAK, AIF1, AKAP9, ALCAM, ALOX12, ALOX12B, AMDHD2, ANXA2P3, AP1M2, APBA2, APBB2, APC2, APOOL, ARF1, ARFIP1,
ARHGAP28, ARHGAP35, ARHGEF2, ARL1, ARPC2, ARPP19, ASB4, ASMT, ASPH, ASTN1, ASXL2, ATOX1, ATP2B4, ATP2C1, ATP6V1D, ATRN, ATRX, ATXN10, B4GALT7, BAHD1, BBS4, BCL6, BFAR, BGN, BRD7,
BTC, CACFD1, CACNG4, CAMK2A, CAPN2, CAPZA2, CARMIL1, CCDC33, CCDC40, CCL5, CD24, CD86, CD8A, CDC25A, CDC40, CHD7, CHMP6, CHST3, CLDN18, CLIC3, CLPTM1, CPNE6, CSH1, CTNS, CTTN,
CUL3, CYB561D2, CYP51A1, DCAF8, DICER1, DNAI2, DPP6, DSC3, DSCC1, DUSP1, DYRK2, E2F3, EBAG9, EHMT1, EIF4EBP1, ELSPBP1, ESRRA, FER1L4, FGF2, FKBP4, FOLH1, FOLR1, FRMD4B, FTCD, GAD1,
GART, GH1, GINS3, GIP, GMDS, GMFG, GORASP2, GPX7, GRAMD4, GRIA3, GUCY1A2, H2AC6, HAND2, HEBP1, HES1, HLA-DMA, HLA-DRA, HMGCS1, HOXA11, HPGDS, IARS2, IKBKE, INSL3, KIAA0753, KIF14,
LPGAT1, LSS, ME2, MROH9, MRPL19, NALF2, NRAS, NUDT21, NUP133, PAPPA2, PECR, PLK1, POP4, PRKACA, PSMG1, PTPRC, RFX5, RPS6, RRP8, RRS1, SHLD2, SLF2, SMNDC1, SPEN, ST3GAL5,
THAP11, TIMM9, TNIP1, TRAM2, TRIB1, UBE3C, URI1, WNT6, ZMYM2, ZNF451
